Organism: Homo sapiens
Source: CM4AI KOLF21J CRISPRi Gene Perturbation Atlas, Harmonizome

Up-regulated genes (244):
AAK1, ABCA4, ACKR1, ACTN1, ADAM29, ADGRA2, ADGRD1, ADRA1B, ADRB1, AGTR1, AK9, ALDH16A1, AMBP, AMN, ANGPTL6, ANKRD63, ARHGAP36, ARL1, ART1, ASAH2, ASB12, ATP13A4, ATP5MGL, ATXN7L3, BAAT,
BAZ2A, BCAS1, BEAN1, BEST3, C13orf46, C15orf62, C19orf25, C8orf89, CABCOCO1, CALR3, CARD9, CCDC137, CCDC27, CCL5, CD19, CD27, CD3G, CD79A, CD8B, CEACAM21, CENPU, CERS5, CFAP119, CFAP276, CFAP299,
CHAT, CHST3, COL15A1, COL9A3, CORO7, CPA5, CRYBB3, CYP4A22, DDC, DEAF1, DNMT3L, DPPA5, DSPP, DUSP8, EFCAB12, EGR3, ELAVL3, ENDOU, EPHA6, ERI2, ETV2, F2RL2, FABP12, FAM163A, FAM78B,
FBXL22, FCER1G, FCER2, FER1L6, FITM2, FMO2, GABRA4, GABRR3, GAD1, GBP4, GCSAM, GFY, GGH, GJB3, GLYAT, GNG8, GOLGA8K, GPC3, GPR12, GPR20, GPR26, GRPEL1, GSDME, GSTO1, GSTT2,
HCRTR1, HGD, HIGD2B, HPGD, HRG, HSD17B2, ICAM2, IDI2, IFNL4, IL11, IL15RA, IL31RA, IL40, INHBC, ITGAM, KCNA5, KCNIP3, KCNK15, KCNK3, KCNV2, KIFBP, KLF1, KLHL24, KLK11, KRT13,
LBHD1, LHB, LRRC37A, LRRC37A3, LRRC3C, LYNX1, LYZL1, MAGEC3, MAMDC4, MCF2, MESP1, MFAP5, MFSD11, MKS1, MLPH, MNX1, MORC1, MORN5, MPDU1, MPIG6B, MRC1, MRPL58, MS4A1, MSLN, MSR1,
MUC7, MUSTN1, MYD88, MYL10, MYMK, NACA2, NCKIPSD, NFE2, NIM1K, NLRP7, NOTCH2NLR, NUMB, OLAH, OLFM4, OTC, OTP, OXCT2, P2RY11, P2RY6, PAIP2B, PCDHB10, PCDHB12, PCDHGA4, PDE6A, PDE6C,
PDRG1, PEDS1, PF4V1, PGM5, PKD2L2, PLA2G12B, PLK5, PNLIPRP2, PNLIPRP3, POU2AF1, PPDPF, PRLR, PRRX1, PSAPL1, QSOX1, RBM24, RBM45, RDH12, RERGL, RFTN2, RGS8, RHOJ, RNASE11, RNASE6, SAMD11,
SAXO3, SELPLG, SLC23A3, SLC26A4, SLC35A1, SLC36A3, SLC46A3, SLC6A13, SMIM22, SNPH, SPATA9, SPATS1, SPEF1, SPINK1, SST, SUPT4H1, TADA3, TAF7L, TAPBPL, TBX5, TMIGD2, TMPRSS11D, TMPRSS5, TNFRSF18, TNFRSF19,
TRIM77, TSPAN1, TTC36, TUBA4B, UBE2Q1, UGT2A1, UGT2B7, USP6NL, VSX2, VWA3A, VWC2L, WT1, YME1L1, ZMYND12, ZNF10, ZNF200, ZNF366, ZNF492, ZNF662

Silenced gene: C3orf62
